Gene set: Genes Changed In Microglia Vs Macrophages PMID28671693
Species: Mus musculus
Database: Enrichr library HDSigDB Mouse 2021
Study: PMID:28671693
Set type: gene signatures collected for Huntington's disease research
Resource: https://www.hdinhd.org/

Genes (853):
Nfatc2, Plag1, Grb10, Agpat4, Csgalnact1, Gldn, Rundc3a, Strc, Tanc1, Rtkn, Pgm5, Kcnab2, Pgd, Slc25a51, Dact3, Cbarp, Lipc, Lrig1, Srgap1, Phlda1, Fscn1, Plpp1, Ahnak, Epha2, Hk3,
Ccdc40, Pttg1, Pcdhgc5, Plxnc1, Srd5a3, Pced1b, Smad3, P3h2, Jag2, Emp3, Sfxn2, Smim5, Cand2, Strip2, Ccdc180, Palld, Pcdhgb6, Pabpc1l, Nbea, Ryr1, Ebp, Asrgl1, Ap1s1, Sapcd1, Selenop,
Fosb, Sult1a1, Tfrc, Cpt1a, Cecr2, Sec61a2, Triap1, P3h3, Serping1, Mitf, Adam8, Gfod1, Bik, Lipg, Bnip3, Vipr1, Yy2, Stk32b, Gdpd3, Lekr1, Sap25, Unc5b, Otoa, Ctsl, Tmem169,
Sez6l, Gchfr, Flna, Clip4, Pcdhgb2, Iqgap1, Wbp2nl, Hr, Rab7b, Tgfbi, Susd3, Setbp1, Agbl3, Pde1c, Zfp36, Gucy1a1, Rtn1, Clec12a, Celsr1, Rny1, Dnaja4, Lrrc3, Mospd1, Anpep, Cdh26,
Mvb12b, Hivep3, Cfd, Sparc, Srgap2, Syt6, Zfhx3, Spry1, Rap2b, Rgcc, Slc9a7, Sntb1, Cd63, Arrdc4, Cacna1a, Lrrc49, Smim3, Pam, Col18a1, Mrps6, Spsb1, Nbl1, Gask1a, Mocos, Pou6f1,
Anxa2, Fpr3, Ccnd1, Mapk6, Ptch1, Dtx4, Ahrr, Gprasp1, Bicra, Pdgfb, Ppp1r13b, Rara, Tgm1, Matk, Acot13, Pla2g7, Tet1, Itga3, Nenf, Lmo7, Micu3, Cystm1, Wasf3, Tesl2, Hspa2,
Khdrbs2, Fam53a, Fnbp1l, Sel1l3, Garnl3, Snai1, Ltc4s, Macrod2, Pard3b, Slc16a6, Otub2, Rab11fip4, Fgr, Trim36, Dlec1, Epb41l5, Cdk14, Armcx2, Ctsk, Sdc2, Vdr, Axin2, Lacc1, Epn2, Dok4,
Npc2, Prkar2b, Mmp11, Itm2c, Rgs16, Obsl1, Anxa6, Ldlrad3, Dapk1, Scnn1a, Mpp1, Bst1, Vim, Crtc3, Slc2a5, Tdrd9, Cd9, Tdp2, Frmd4a, Syn2, Dlgap3, Cd22, Nxn, Jam3, Neb,
Nek10, Rab20, G0s2, Dmpk, Tnfsf15, Lilra5, Fuca1, Blvrb, Mansc1, Mpzl3, Rassf3, Slc25a24, Rab42, Gstm7, Adgrf3, Clec4e, Ikzf2, Atp6v1f, Azin2, Trim47, Iqcn, Ccdc43, Gstp1, Lama5, Stk39,
Myef2l, C5ar1, Pcdhgb4, Gpr85, Sycp2l, Dact1, Ctnnal1, Nfia, Spns2, Ncf2, Tal1, H3c14, Dhcr24, Chst5, Fry, Abracl, Tspan4, Lgals1, Rgmb, Slc15a2, Snph, Nrip3, Gdf9, Slc25a4, Socs3,
Large1, Marchf3, Adam11, Dtna, Ndufb9, Tie1, Ankrd29, Gas7, Macc1, Map3k9, Cc2d2b, Ppm1h, S1pr4, Nynrin, Tnrc18, Sulf2, Metrnl, Pmp22, Pmepa1, Cox5b, Fam131b, H2bc14, Garem2, Gcnt1, Pim3,
Slc22a23, Usp43, Crim1, Mapk10, Gal3st4, Atp13a4, Prdx1, Kif21b, Colec12, Hspa1a, Sptlc3, Eml5, Magi3, Slc26a11, Cacna1d, Spacdr, Acat2, Ccl2, Pcdh9, Ncor2, Pld4, Arhgap33, Tenm4, Ackr2, Cygb,
Myl6b, Ccdc73, Gstm2, Pabpc1, Galm, Tjp1, Stard9, Slc9a5, Mlxipl, Plp2, Birc3, Mgl2, Ffar4, Hs3st4, Dlg2, Myorg, Efemp2, Dab2ip, Cdc14b, Mycbpap, Pcbd1, Efnb2, Rab13, Ccdc183, Apcdd1,
Zdbf2, Cd151, Prxl2b, Tagln2, Exph5, Mlf1, Dchs1, Tmem156, Dse, Sh3bgrl3, Pgghg, Kcnc3, Arrdc5, Arhgap42, Slc2a6, Mllt3, Arl10, Itgb8, Smad6, Klf12, Pnma3, Tmem25, P2ry12, Amot, Padi1,
Cyp27b1, Glis3, C1qtnf3, B2m, Mtus1, Ecm1, Calm3, Ccdc88c, Fabp5, Calm2, Tlr3, Spata6, Foxp2, Sdhb, Ap2s1, Apbb2, Fyn, Slc25a20, Ifi30, Rasgef1c, Slc4a5, Psmb3, Pcdhga4, Lrrc43, Arhgap20,
Cttnbp2, Cd68, Cnih3, Hexb, Cfap161, Smarca1, Chd5, Ptpn22, Gpnmb, Lpar5, Gpr157, Rab3il1, Nkx3-1, Kctd15, Eif5a, Elmo1, Nptxr, Anxa1, Ltbp3, Ephx3, Ptprn2, Stpg1, Kif26b, Sfmbt2, Eva1b,
Slc39a8, Glud1, Rhbdf2, Fhad1, Arl4c, Smo, Zmynd10, Kcnn4, Stk31, Acot1, Cbfa2t3, Vcan, Chadl, Ppfia4, Mfsd6, Kcne1, Asic3, Mfap3l, Rps6kl1, Marco, Ephb3, Rhpn1, B3gnt8, Il1rn, Gm2a,
Qpct, Garem1, Cdyl2, Tmem38b, Jaml, Ccdc136, Bank1, Rala, Map9, Egr1, Rnf157, Pcdhgb7, Tmod1, Cdc42bpa, Klf2, Dip2c, Epas1, Col15a1, Thbs1, Pld3, Atp9a, Glipr2, Auts2, Plekha6, Pitpnm2,
Gas6, Spa17, Celsr2, Lrfn3, Tex9, Egr3, Ipcef1, Fam222a, Cx3cr1, Col23a1, Abcb4, Smagp, Itga4, Zeb1, Acsm5, Myh7b, Rpl39l, Epb41l2, H2bc6, Nkd1, Dhcr7, Rasal3, Cabyr, Rttn, Unc79,
Hsd17b3, P2ry13, Neo1, Dmd, Loxl2, Folr2, Irf4, Deptor, Shisal2a, Adrb2, Plxdc1, Niban2, Amdhd1, Mir191, Bcl9l, Gdf11, Pcdhga6, Pak6, Lamp1, Uqcr11, Cited4, Jakmip3, Stbd1, Odad3, She,
Echdc2, Itgae, Sgtb, Abcg1, Pde6g, Robo3, Rab6a, Prr12, Tmcc2, Cyp27a1, Zfp37, Bloc1s2, Clec11a, Sash1, Rapgef4, Ch25h, Pcdhga9, Catsper2, Pik3c2b, Armcx4, mt-Nd6, Cntnap1, Papss1, Plcg1, Fbp1,
Sema4d, Kcnq5, Col6a1, Psrc1, Lgals9, Mboat2, Hip1, Gng7, Arhgef37, Mettl27, Cd69, Tnfsf14, Itgad, Magi1, Xkr6, Cd44, Pip5k1b, Ace, Slc25a43, Amotl1, Tnni2, Mef2c, Tph1, Pcsk6, Elapor1,
Nkapl, Olfml3, Acy3, Pcdh12, Arhgap24, Csf1, Cnksr3, Nup62cl, Sod2, Serpinb9h, Slc5a3, Sqle, Clec18a, Chic1, Il27ra, Gpc2, Mylip, Crybg1, Hectd2, Ccl22, Lrp6, Snord33, Insig1, Slc45a3, Atp6ap2,
Synj2, Hpgds, Adcy6, Axl, Emilin2, Top1mt, Mest, Flnb, Slc31a2, Irag1, Agap1, Itih4, Prkn, Bhlhe41, Sh3bp5, Adamts17, Ndufa1, Pou2f2, Tro, Dok2, Plk2, Bnipl, Camk1, Mylk, Clic4,
Crocc, Sqstm1, Bmpr1a, Sorl1, Ppp1r13l, Stambpl1, Kat2a, Nlgn2, Fsbp, Nat8l, Elob, Mctp1, Cpne8, Nr1h3, Armh4, Rflnb, Tmem8b, Clcn2, Ppm1j, Adgrg5, Id1, Kif3c, Htra1, Sema6c, Plin2,
Timp1, Mtcl1, Rgl3, Tnfrsf9, Plvap, Aldh1a2, Ptgfrn, Lcp1, Ctss, Rragd, Htr7, Slco3a1, Tlr8, Nop10, C4b, Ifi44l, Ece1, Fn3k, Mthfd1l, Eif4e3, Cd36, Vat1, Pald1, Nr3c2, Mmp9,
Prom2, Gamt, Scin, Cadm1, Hspa1b, Nfic, Fzd8, Acp5, H2bc18, Myl12b, Igsf10, Usp53, Slc41a2, Arhgap10, Sema6b, Havcr1, Atp6v1g2, Lpl, Dock4, Taldo1, Adgrg1, Egfl8, Npr2, S100a4, Slamf8,
Dsel, Nceh1, Aass, Rnase1, St6gal1, Dlc1, Gsto1, Ager, Pdk4, Fxyd6, Litaf, Pkm, Aplp2, F2rl1, Cabp4, Plekhg5, Cep112, Sp2, Ffar3, Lsp1, Snx22, Kcna6, Derl3, Lipa, Ahr,
Lmna, Zdhhc11, Ctsz, Wnt5a, Naaladl2, Alpk3, Khdrbs3, Spns3, S100a9, Cracdl, Capg, Tg, Mapk13, Enpp1, Tln2, Igfbp7, Ptprn, Mast3, Med12l, Trim45, Htra4, Cox7a2, Scn1b, Adrb1, Tifab,
Ctsd, Slc22a15, Wnt2b, Osbpl6, Runx1t1, Ghrl, Sh3pxd2b, Ccser1, Pcdhga7, Dixdc1, St6galnac3, Dusp1, Mybl1, C3, Lrfn1, Slc38a6, Chd7, Cat, Sytl1, Dram1, Tnfrsf25, Lrrk1, Inka1, Dcst2, Rab11fip5,
Tubb3, Cd300e, Fcgbpl1, Cd7, Gpr137c, Iqgap2, Runx2, Pcnx2, Cnn2, Dtx3, Hsd3b7, Ptpru, Abcc3, Dgka, Optn, Slc2a3, Cstb, Mreg, Fpr-rs7, Tspoap1, Actn1, Abcc4, Add3, Odad1, Adamts10,
Cd300lb, Tcn2, Rassf8, Txnrd1, Fcmr, Ric3, Tmem86b, S100a6, Neil1, Lgals3, Cd82, Papss2, Nectin3, Lbh, Bco2, Baiap3, Pcbp3, Kcnd1, Dock6, Tmem53, Lmtk3, Tmem119, Mcf2, Ptpn14, Emid1,
Nlrp12, Srrm2, Cacnb4, Rgs1, Arhgap23, Septin9, Nhs, Lrrc4, Sh2d6, Spag16, Tbc1d2, Lta4h, Asgr1, Cdh13, Slc38a1, Slc22a4, Cfp, Mgll, Grik5, Bin1, Dpf3, Ahdc1, Trpc1, Sgsm1, Blnk,
Lrp5, Hip1r, Msmo1, Tns1, Apbb1ip, Pcdhgc4, Srxn1, Fabp3, St14, Coro6, Rhob, Card11, Mras, Prkcz, Ada, Atp6v1a, Dennd3, H3c13, Cttn, Serhl, Pcdhga11, Vnn1, Sema3c, Uqcrh, Antxr2,
Ccr2, Ski, Cd101
